# LJP005 MCF7 24H-vemurafenib-10

Organism: Homo sapiens
Source: Enrichr library LINCS L1000 Chem Pert
Set type: genes differentially expressed after treatment with a drug or compound
Resource: https://clue.io/

Up-regulated or higher (19):
- ALDOB (aldolase, fructose-bisphosphate B)
- CD24 (CD24 molecule)
- CEP57 (centrosomal protein 57)
- CPS1 (carbamoyl-phosphate synthase 1)
- ERG (ETS transcription factor ERG)
- FAM171A1 (family with sequence similarity 171 member A1)
- FOLR1 (folate receptor alpha)
- GAL (galanin and GMAP prepropeptide)
- KLHL9 (kelch like family member 9)
- OGDHL (oxoglutarate dehydrogenase L)
- PCK1 (phosphoenolpyruvate carboxykinase 1)
- PHGDH (phosphoglycerate dehydrogenase)
- PTCH1 (patched 1)
- RAB40B (RAB40B, member RAS oncogene family)
- RAP1GAP (RAP1 GTPase activating protein)
- SFRP1 (secreted frizzled related protein 1)
- TFAP2B (transcription factor AP-2 beta)
- TMSB15A (thymosin beta 15A)
- UGT2B28 (UDP glucuronosyltransferase family 2 member B28)

Down-regulated or lower (34):
- HMGCS1 (3-hydroxy-3-methylglutaryl-CoA synthase 1)
- GPRC5A (G protein-coupled receptor class C group 5 member A)
- DKK1 (dickkopf Wnt signaling pathway inhibitor 1)
- VWF (von Willebrand factor)
- PHLDA2 (pleckstrin homology like domain family A member 2)
- PMP22 (peripheral myelin protein 22)
- SERPINA1 (serpin family A member 1)
- CD58 (CD58 molecule)
- DHRS2 (dehydrogenase/reductase 2)
- NPRL2 (NPR2 like, GATOR1 complex subunit)
- S100A7 (S100 calcium binding protein A7)
- MSMB (microseminoprotein beta)
- TLR4 (toll like receptor 4)
- CCL20 (C-C motif chemokine ligand 20)
- MAGEA6 (MAGE family member A6)
- EMP3 (epithelial membrane protein 3 (MAM blood group))
- ENC1 (ectodermal-neural cortex 1)
- MAGEA3 (MAGE family member A3)
- SFN (stratifin)
- EREG (epiregulin)
- PPP1R3C (protein phosphatase 1 regulatory subunit 3C)
- SQLE (squalene epoxidase)
- GTPBP8 (GTP binding protein 8)
- SCD (stearoyl-CoA desaturase)
- BEX1 (brain expressed X-linked 1)
- PLK2 (polo like kinase 2)
- AGT (angiotensinogen)
- PCDH17 (protocadherin 17)
- HSPB8 (heat shock protein family B (small) member 8)
- HEG1 (heart development protein with EGF like domains 1)
- POSTN (periostin)
- SPARCL1 (SPARC like 1)
- GATM (glycine amidinotransferase)
- SPP1 (secreted phosphoprotein 1)
